Organism: Homo sapiens
Source: Harmonizome dataset CMAP Signatures of Differentially Expressed Genes for Small Molecules
Set type: small molecule perturbation
Association: gene-small molecule associations by differential expression of gene following small molecule perturbation
Measurement: gene expression by microarray

Increased expression (99):
- CXCL8 (C-X-C motif chemokine ligand 8)
- C8orf44 (chromosome 8 putative open reading frame 44)
- CD79B (CD79b molecule)
- AVIL (advillin)
- MBD2 (methyl-CpG binding domain protein 2)
- LIMD1 (LIM domain containing 1)
- CCDC87 (coiled-coil domain containing 87)
- DMPK (DM1 protein kinase)
- MEF2D (myocyte enhancer factor 2D)
- GLYAT (glycine-N-acyltransferase)
- ADAM12 (ADAM metallopeptidase domain 12)
- PCDHGA3 (protocadherin gamma subfamily A, 3)
- CYP4F11 (cytochrome P450 family 4 subfamily F member 11)
- ITGB3 (integrin subunit beta 3)
- CD47 (CD47 molecule)
- MAN1A2 (mannosidase alpha class 1A member 2)
- AKT3 (AKT serine/threonine kinase 3)
- HECW1 (HECT, C2 and WW domain containing E3 ubiquitin protein ligase 1)
- SLC19A1 (solute carrier family 19 member 1)
- PCDHGA8 (protocadherin gamma subfamily A, 8)
- C3 (complement C3)
- ZNF280B (zinc finger protein 280B)
- STK24 (serine/threonine kinase 24)
- UPK3B (uroplakin 3B)
- TRIL (TLR4 interactor with leucine rich repeats)
- KRT75 (keratin 75)
- TSPAN2 (tetraspanin 2)
- PMS2P3 (PMS1 homolog 2, mismatch repair system component pseudogene 3)
- PARP11 (poly(ADP-ribose) polymerase family member 11)
- SYT11 (synaptotagmin 11)
- TSC22D2 (TSC22 domain family member 2)
- CYB5A (cytochrome b5 type A)
- GEMIN8 (gem nuclear organelle associated protein 8)
- CD52 (CD52 molecule)
- RPL35A (ribosomal protein L35a)
- BRINP2 (BMP/retinoic acid inducible neural specific 2)
- NUPR1 (nuclear protein 1, transcriptional regulator)
- PTGDS (prostaglandin D2 synthase)
- PLAC4 (placenta associated 4)
- TREX1 (three prime repair exonuclease 1)
- NEDD4L (NEDD4 like E3 ubiquitin protein ligase)
- SLC2A5 (solute carrier family 2 member 5)
- FGFBP1 (fibroblast growth factor binding protein 1)
- TMCC2 (transmembrane and coiled-coil domain family 2)
- SRF (serum response factor)
- GHRHR (growth hormone releasing hormone receptor)
- DTNA (dystrobrevin alpha)
- MYT1 (myelin transcription factor 1)
- LOC647070
- ZEB1 (zinc finger E-box binding homeobox 1)
- FCGR3B (Fc gamma receptor IIIb)
- ASAP3 (ArfGAP with SH3 domain, ankyrin repeat and PH domain 3)
- COL6A1 (collagen type VI alpha 1 chain)
- ACADS (acyl-CoA dehydrogenase short chain)
- OLFML2A (olfactomedin like 2A)
- TRPC5 (transient receptor potential cation channel subfamily C member 5)
- ALDH1L1 (aldehyde dehydrogenase 1 family member L1)
- B9D2 (B9 domain containing 2)
- RNASE2 (ribonuclease A family member 2)
- ATPAF2 (ATP synthase mitochondrial F1 complex assembly factor 2)
- CLCA1 (chloride channel accessory 1)
- MIER2 (MIER family member 2)
- ZNF749 (zinc finger protein 749)
- PDE6B (phosphodiesterase 6B)
- MXD4 (MAX dimerization protein 4)
- MYO1B (myosin IB)
- LINC00260 (long independently transcribed non-coding RNA 260)
- TYRP1 (tyrosinase related protein 1)
- NUP54 (nucleoporin 54)
- ALOX12 (arachidonate 12-lipoxygenase, 12S type)
- SYNDIG1 (synapse differentiation inducing 1)
- DCN (decorin)
- MAPK8IP3 (mitogen-activated protein kinase 8 interacting protein 3)
- TP63 (tumor protein p63)
- C10orf95 (chromosome 10 open reading frame 95)
- TRAIP (TRAF interacting protein)
- ZNF3 (zinc finger protein 3)
- EFS (embryonal Fyn-associated substrate)
- ALPG (alkaline phosphatase, germ cell)
- ZZEF1 (zinc finger ZZ-type and EF-hand domain containing 1)
- TMT1A (thiol methyltransferase 1A)
- UBOX5 (U-box domain containing 5)
- ARHGEF10 (Rho guanine nucleotide exchange factor 10)
- ARVCF (ARVCF delta catenin family member)
- POPDC3 (popeye domain cAMP effector 3)
- IFIT1 (interferon induced protein with tetratricopeptide repeats 1)
- RETN (resistin)
- AHSP (alpha hemoglobin stabilizing protein)
- ZNF223 (zinc finger protein 223)
- CDH10 (cadherin 10)
- ZNF37BP (zinc finger protein 37B, pseudogene)
- ARAP1 (ArfGAP with RhoGAP domain, ankyrin repeat and PH domain 1)
- OAS1 (2'-5'-oligoadenylate synthetase 1)
- MOG (myelin oligodendrocyte glycoprotein)
- SLC2A1 (solute carrier family 2 member 1)
- ERC2-IT1 (ERC2 intronic transcript 1)
- DEFA4 (defensin alpha 4)
- ADH7 (alcohol dehydrogenase 7 (class IV), mu or sigma polypeptide)
- HCAR3 (hydroxycarboxylic acid receptor 3)

Decreased expression (97):
ACBD4 AUTS2 BMP4 CDADC1 CDK20 CES3 CHST10 CLBA1 CLUHP3 CMKLR2 CNNM1 CRLF1 CXXC4 DNM3 DNMT3A DVL1 EFNA3 ERN2 EXOC6B FBXL6 FGF23 FILIP1L FLJ22184 FLT4 GCNT1
GNE GPR21 GPR85 GRB7 GSTP1 H2AC14 H4C6 HAMP HDAC11 HOXC8 KAT2A KDM8 KIF5A LGALS4 LIME1 LOC390998 LZTS3 MAP3K20 MAST3 MMP15 MRNIP NEK11 NEUROD4 NLRX1 NPM3
NPTX1 OR12D2 OVGP1 OVOL1 PARD6A PCDHB13 PCDHB8 PCDHGB5 PCOTH PDLIM2 PENK PHEX PIPOX PLEKHO2 PRSS22 PTGER2 RAC3 RAD54L2 RAI2 RASSF2 RCAN3 RNF19A RNF25 SLC22A14 SLC9A5
SLPI SOX12 SOX9 STARD3 STIM1 TAS2R10 TENT5C TMEM242 TMEM53 TOP3B TRMT13 TRPV6 TUBA3C TUBG2 VLDLR VSIG10 WDR62 XYLT2 ZFHX3 ZFHX4 ZIC3 ZNF324

Set: azathioprine-5262
